CD34
Homo sapiens, Harmonizome dataset LINCS L1000 CMAP CRISPR Knockout Consensus Signatures

CD34 molecule. The protein encoded by this gene may play a role in the attachment of stem cells to the bone marrow extracellular matrix or to stromal cells. This single-pass membrane protein is highly glycosylated and phosphorylated by protein kinase C. Two transcript variants encoding different isoforms have been found for this gene. [provided by RefSeq, Aug 2011] (NCBI Entrez Gene Database, 947)

Link: https://ncbi.nlm.nih.gov/gene/947
Set type: gene perturbation
Association: gene-gene associations by differential expression of gene A following perturbation of gene B
Measurement: gene expression by L1000 assay

Increased expression (249):
KRT7, MAP7, DNAJA3, TGFBI, HOPX, CCL19, AQP3, MMP7, PON3, KRT18, CXCL9, SSBP2, ARNT2, CX3CR1, TSPAN13, KRT8, CD40, C3, JCHAIN, TSC22D1, LIMCH1, HMGCS1, HBB, IRF8, GRIA2,
HCRT, CXCL10, LDOC1, LAT2, QPCT, CYB5R2, GNAS, APLP2, CDC20, NPY1R, CA2, KYNU, EEF1A2, RGS13, PRDX2, SLC1A1, LTF, CCR2, AHSP, CP, XPO7, SPRED2, ALOX5, TFAP2C, GZMK,
LMO2, KDM5D, SELL, FGF13, COPS7A, PSAP, NKX3-1, SPINK2, RAP1GAP2, EIF1AY, DNAJC12, KRT17, RRAGA, NPL, HERPUD1, TNS3, CACNA1D, CXCL13, TACSTD2, VCAN, MS4A1, MAGEA3, PLXNB2, ACTB, CYB5A,
FABP7, CD1E, ORC1, TIMP1, CD52, SNX13, HSPB8, SLC30A1, SLC15A2, TNFAIP2, POU2AF1, SH3BGRL, SLC25A37, SCGB1D2, FKBP4, SDC4, CST3, HBD, AQP1, SCGB2A2, UGT2B28, SFTPD, LY75, ANOS1, SLC7A7,
TIMM17B, LY6E, ITGA3, CST6, MYBL1, IDO1, WDR13, PRKCZ, IL7R, LMO3, CR2, SELENOP, LEF1, FGL2, GREM1, HLA-DMB, RNASE6, CHN1, VAMP1, TMEM45A, KCNJ16, SLC39A8, CHGB, KANK2, SLC34A2,
PLSCR3, CD86, COL4A3, MARCKSL1, CCNA2, CXCL11, PDLIM2, MFSD6, SNX10, DUSP5, PROM1, SPTA1, CLEC7A, CTSH, NMU, SERPINA1, ESR1, IRS2, TNFAIP6, FGFR2, NEAT1, MARCHF1, ETS2, CPB1, GZMA,
PXDC1, GAL, PQBP1, RABEP2, LCK, NUP58, GALNT7, FOXA1, ADO, BCAP31, S100A12, EIF5A, TBC1D9, SLC38A1, ADGRG2, SLC24A3, IGF1, TNFRSF10B, IL6, ADAT1, MOCOS, SYNGR2, LAMA5, GYPA, MAF,
RPS4Y1, CXCL12, HOMER2, TSPYL5, RETREG1, EDN3, SLCO1B3, TPD52L1, MICAL2, TFEC, CDKN1A, INPP5A, AKAP7, PAN2, RIN2, AZGP1, PLK1, OBSL1, HLA-DQA1, GSTP1, ACSBG1, BHLHE41, GPKOW, SFRP1, CROCCP2,
G6PD, TFPI, SLC2A1, APOD, SHC1, MAGEA4, PRSS8, PEA15, TCF4, IGSF6, ART3, SLCO3A1, ELK3, FUCA1, BTN3A2, CHI3L2, LAMP1, BCL6, KMO, SEZ6L2, IL32, PLXND1, TGM2, CRAT, DHCR24,
MAP3K7CL, KRT19, QDPR, ALAS2, SPARCL1, NOTCH2, YBX3, SERPINB9, KCNK3, IL18, HSPA1A, HMBS, TNFSF13, ZNF185, SERPINI1, GPRC5A, SLC31A2, CLIC2, TNS1, CEBPB, KLRF1, MSMO1, MAGEA12, CENPU

Decreased expression (250):
LCN2 AOC1 TGFBR2 TIMM22 SRPX BMP4 F2RL1 FCGBP CHAC1 SPINK1 WDR7 SRGN S100P COLEC12 LRRC17 COG7 EIF5 STEAP1 BAMBI IFITM2 MMP12 CA12 PITX3 MATN2 GATA6
COL1A2 VIL1 PENK LGALS4 KRT20 DMD THBS1 ACKR3 PIR GPX2 DOK5 COL6A3 WLS SMC1A MEIS2 STAT3 PDCD4 CRYBG3 CRELD2 PLAT CTSG PPIB ADAMTS2 FAIM HSD11B2
ASCL1 GPR35 AKAP9 FABP5 GPM6B C14orf132 MECOM ABCA1 TMEM14A BDKRB1 STK10 GPER1 EFEMP1 TCN1 MAP2K6 SRC CD69 ASS1 EPS8L3 FBN1 IFITM3 TUBB2A ZNF423 SNCA PFN2
BTNL8 LRRN3 MUC13 PCOLCE2 IGFBP2 ERAP2 PI3 CLCA1 RETN CD248 SULF1 ZIC1 LAPTM4B HTRA1 PLCB1 MUC5AC POLR2D DDR2 TKTL1 NMRK1 LOXL1 PLS3 PLA2G2A CEACAM1 MCTP1
PHACTR1 FAR2 STUM HERC1 ADH5 AHCYL2 CCL20 CLTB AREG FST HAS2 MAP1A F2R CREB3L1 GASK1B CD177 FABP1 MDFIC ARMCX2 EFNB2 TMEM168 GMDS PUDP PSMB3 DKK1
PRTN3 CPNE3 ADORA2B SLC25A24 PLXNA1 LTBP1 CTR9 PRB1 NNAT CEMIP GALNT1 TSPO WWTR1 CALD1 NR1D2 PAPSS2 MAB21L2 AP3B1 COL3A1 CEBPD NELL1 B3GNT2 ATP10B PGK1 AP3S1
ASNSD1 KIF21B FGFR4 CHD7 CALB1 KDELR3 SIRT3 SATB2 BNC2 SST ASAP2 NID2 TFF3 SORBS1 PLP1 RCAN3 SDHAF3 BMX GUCA2A SYPL1 UBR5 TOR1A IFRD1 TENM4 FER
RAI14 BPIFA1 LOX TIMP3 XIC ATP8B1 SELE TRPV2 AP3M2 LYVE1 CERT1 PDGFRA IMPA1 FBN2 AP2B1 DCAF16 P2RY2 SMC6 COL5A1 RHOBTB3 WFDC1 IL1R1 FRMD4B NUDT4 AKR1C2
FHOD3 NHS IFITM1 SLC75A1 ATF2 CDC42BPA GIPC2 TEK CACNA1A SPRY2 ACAA2 SPATS2L ATP11B ARMCX1 THBS4 SYNE3 GSTM3 UGCG ARSL CDH11 FES CYP17A1 MYO1B MPDZ TTLL1
S1PR1 FUT8 RTN2 CDH17 CST7 ATP6V1H ARL4C HIP1 PRL TSPAN7 PTGER4 DPP4 NYNRIN SLA ZG16 AZU1 APH1A TXNL1 TMEM38B BPHL GCNT3 KLK10 ANKRD12 PRRX2 EXTL2
